Gene list: Safrole-488 mg/kg in Corn Oil-Rat-Liver-1d
Species: Rattus norvegicus
Database: Enrichr library DrugMatrix
Set type: genes differentially expressed in rat or human cells and tissues after a compound
Resource: https://ntp.niehs.nih.gov/drugmatrix/

Up-regulated or higher (299):
Ccdc47 Ugt2b15 UGT1A6 Gstm1 Enpp2 Ctsl Atp5po Lamtor1 Tmem150a Stard10 Adi1 Irak1 Dstn LOC120102456 Cyp7a1 Cox5a Gck Ubqln1 Cacybp Gstt3 Sccpdh Lypla2 Acadl Rps8 Psmc2
Ugdh Azgp1 Apoa1 Creg1 Igfbp2 Dcxr Sephs2 Tfrc Psma4 Mrps18b Uqcrh Psma2 Canx Mtarc1 Cavin3 Haao Cisd1 Spcs3 Akr7a3 Tmed2 Cltc Acp2 Psmd6 Psmb7 RGD1565889
Eif3g Acsm2 Cdh1 Psme4 Glyatl2 Itpa Bkgd Nit1 Atp5pb Ubl3 Cyp2c22 Vdac3 Bcas2 Nqo1 Usp14 Eif2s2 Atp6v1c1 Hspb8 Chordc1 Pbld1 Phlda3 Cyp1a2 Timm13 Nfe2l2 Stbd1
Shmt2 Cox19 Proc Gsr Adprs Eif5 SULT1C1 Gsta2 Alas1 Immt Akr1d1 Rps20 Msmo1 Ppp4r3a Psma6 Hsd3b7 Slc39a4 Amacr Sar1b Zfp354a Pts Vps29 Ciapin1 Ap2m1 Sec23b
Mdh2 Mrpl14 Zwint Tmem50a Nme1 Cidea Ran Bzw1 Ndufa5 Gadd45a Nudt7 Dnaja2 Rraga Nherf1 Gars1 Stmp1 Fam98a Gamt Mlycd Psmc4 Slc25a3 Cyp2c6 Hmgcr Acadvl Ephx2
Pum3 Tsku Sertad1 Rab11a Ephx1 Fabp2 Hmg20b Ppp1ca Lgals8 Sc5d Tcp1 Tubb4b Abcc3 Pnp Slc22a7 Clu Pyroxd2 C10h17orf58 Dhrs3 Bola1 Hikeshi Gnpnat1 Mbl1 Sod2 C5h1orf210
Srsf11 Slc22a1 Hspe1 Urah Rpsa Rab5if Bsg Ak2 Cops9 Cbs Slc3a2 Cyp2c11 Fem1b Serpina10 Cyp51 Ppa1 Exosc4 Atp5f1d Nedd8 Rad23b Rexo2 Usp3 Ppcs Sephs1 Psmc5
Crot Psmd4 Decr1 Cyp3a23-3a1 Gjb1 Osbpl9 Psma5 P4hb Comt Rps3a Psmd5 Tmem53 Cldn3 Hspa8 Uqcrc2 Mvd Cct2 Timm23 Ipo4 Vps26a Psmd9 Cpt1a Tor1a Hprt1 Acaa1b
Psmb2 Reep6 Prelid1 Tmed10 Abcb11 Diaph1 Ddx27 Hoga1 G3bp2 Dpys Psmb3 Psmd3 Ces1c Cse1l Yars1 Cept1 Sod1 Baz1b Pgrmc1 Prps1 Rex1bd Akr1c14 Rdh10 Gcgr Manba
Cyb5a Insig2 Adh4 Rbis Psmb4 Mrpl17 Psmd2 Epb41l5 Slc22a18 Prdx1 RGD1561181 Pcbp1 Ptpn21 Tpsb2 Fabp7 Stip1 Aox1 RGD1565157 Ftcd Trir Hsd17b2 Marchf6 Grpel1 Eci3 RGD1563521
Jagn1 Cmbl Sigmar1 Cyp3a9 Rps17 Ppm1a Psmc1 Idi1 Serp1 Mtarc2 Timm10b Srp68 Upb1 Psma1 Hmgn1 Slc25a20 Usp5 Fbp1 G0s2 Ndufaf8 Tmed9 Stt3b Rheb Manf Ceacam1
Psmd12 Gclm Mterf4 Cyp3a18 Rnf139 Bnip3l Akr1a1 Abcc2 Naxd Tmem97 RGD1564906 Herpud1 Pgam1 Esd Ddc Psmd13 Gclc Grhpr Fabp1 Npm1 Fech Alad Tmem205 Cyp1a1

Down-regulated or lower (301):
Rpl39, Cth, Lipc, Amfr, Avpr1a, Sub1, Pgap6, Ccl6, Aadac, Hsd17b6, Fcna, Hspa5, Fasn, Pemt, Fetub, Plac8, Rps6, Popdc2, Ldha, Mcee, Rnaset2, Rpl10, Prdx4, Ndufb5, G6pc1,
Adipor2, Serpina3c, Serping1, Dusp2, Csrp1, Slc25a30, Alcam, Ostf1, Plg, Btg2, Ghdc, Prodh2, RT1-Da, Cyp2a2, Kank1, Cmpk1, Fads1, Zfhx4, Gnmt, Plpp3, Abcc6, Dgat2, Apoc1, Macrod1, Dio1,
Hebp1, Gc, Ndufv2, Fbxo9, Msrb1, Dapk1, Hmga2, Pecr, Abca8a, A2m, Ehhadh, LOC100910973, Cdo1, Prodh1, Rida, Nr1h4, Mpc1, Mrpl43, Asgr2, Mmp2, Etfb, Gckr, Adtrp, Erp29, Nit2,
Rdh7, Fmo1, Atp5f1a, Pcca, Txn1, Dmgdh, Plaat3, Mgmt, LOC120101643, Col18a1, Vps51, Pabir1, Cox7b, Cyp4f6, Fads2, Cdc42, Inhbe, Furin, Smad5, Clpx, Atp5mc2, Nrep, Tyrobp, Vkorc1, Copb2,
Rps11, Rnf130, Serpind1, Hspb3, Fth1, Echs1, Oaf, Dpyd, Asgr1, Cp, Tm4sf4, Otc, Acat1, Rnls, Pex19, Pmvk, Nlgn2, Mif, Asic3, Rnase4, Hal, Vtn, Tacr1, Slpi, C4bpb,
Napa, Slc25a25, Gldc, Nnt, Mrps12, Bckdhb, Acad8, Lrp1, Ctsc, Map2k5, Pccb, Rab38, Snrnp25, Glmp, Nubp1, Lhpp, Serpina3n, Egfr, Ankrd13c, Tsc22d1, Itih4, Enpp3, Laptm4b, Dnpep, Rpl32,
Prph, Rpl10a, Arhgef19, Eif2s1, Eef1b2, Lrba, Sdhb, HSD3B, Osgin1, Uox, Bri3, Dlc1, Atp5mc1, Perp, Cxcl12, Rarres2, Baat, Kcna2, Aadat, Mrps5, Slco2b1, Hsbp1, Park7, Fahd2a, Sult1e1,
C3, Atp5mc3, Ddx6, Pgrmc2, Mag, Dnase1l3, Emc3, H1f0, Depp1, Mgst1, Ugp2, Sult1a1, C9, Ahcy, Lamp1, Pon1, Agxt2, Serpina3m, Hp, Pah, Apoa2, Gls2, Pdia5, Sparc, Banf1,
Apoe, Adora3, Txnip, Nme2, Stap2, Havcr1, Pgk1, Lage3, Bmal1, Npc2, Chchd3, Glul, Tram1, Selenop, Wbp1l, Hao2, Orm1, Col4a1, Alb, Carhsp1, Mtch2, Mgat4b, Phb2, Khk, Slc37a4,
Cxxc5, Csad, Pnrc1, Ndufb10, Selenow, Cpb2, C4bpa, Acox1, Faap24, Ang, Acss2, Cdc50a, Pigr, Ppp1r3c, Trim5, Slc19a2, Pck1, Adh1c, Sult2a1, Chst10, Nptxr, Mat1a, Slc10a1, Rbp1, Rpl23,
Ndufb8, Stac3, Psmg1, Cd74, Hpn, Iah1, Zfp36l1, Sert1, Ube2l6, Serf2, Pex5, Plbd2, Pacc1, Glod5, Nsdhl, C1qa, Gk, Psmd11, C18h18orf32, Zfand6, Scp2, Gbe1, Itih3, Ibsp, Cd302,
Htra1, Abat, Capn15, Klkb1, Selenof, Babam2, Coq10a, Wfdc2, Echdc2, Serpina11, Srd5a1, Acly, Ca3, Kmo, Acadm, Tprg1l, Slc6a13, Tst, Pklr, Cfi, Apoa5, Rps15, Spp2, Tmem176a, Rab29,
Hacl1
